# Atp1a1 KD mouse GSE1134 sample 1389

Organism: Mus musculus
Source: Enrichr library Gene Perturbations from GEO
Set type: genes differentially expressed after knockdown, knockout, mutation or overexpression of the named gene
Resource: http://www.ncbi.nlm.nih.gov/geo/

Up-regulated or higher (279):
2310061I04Rik, Acaa2, Acadl, Acadm, Aco2, Acot13, Acsl1, Acta2, Actc1, Acyp2, Ahnak, Ak1, Alas1, Alas2, Aldoa, Ankrd1, App, Art1, Art3, Atp2a2, Atp5f1a, Atp5f1e, Atp5mk, Atp5pf, Atp5po,
Atp6v0c, Bag3, BC004004, Bsg, Bzw2, Ca14, Capns1, Cavin2, Ccn2, Cd59a, Cdh2, Cdh5, Cebpb, Chchd10, Chchd3, Cisd1, Ckmt2, Clic4, Clu, Col4a2, Comt, Coq10a, Coq9, Corin, Cox5b,
Cox6a2, Cox6c, Cox7a1, Cox7a2, Cox7b, Cox7c, Cox8b, Cpe, Cpt2, Crat, Crip2, Cs, Csde1, Csrp3, Cst3, Ctsd, Cyc1, Cystm1, Dag1, Dcn, Dmpk, Dnaaf10, Dscaml1, Dsp, Ech1,
Echs1, Eci1, Eef1a2, Egln1, Eif4a2, Eng, Eno3, Etfa, Etfb, Fabp3, Fh1, Fhl2, Fhod3, Fmc1, Fth1, Fxyd1, Gabarap, Gapdh, Gatd3a, Gja1, Gm10221, GM19558, Gnas, Gng5, Golga4,
Gpc1, Gpx3, Grcc10, Gsn, Gstp1, Gys1, H3c14, Hadhb, Hba-a2, Hbb-b1, Hcfc1r1, Hdlbp, Herpud1, Hibadh, Hint2, Hopx, Hprt1, Hrc, Hsp90ab1, Hspa9, Hspb2, Hspb8, Idh2, Il10rb, Inpp5a,
Isca1, Itgb1, Bri3, Jup, Kdg4, Lamp1, Laptm4a, Ldb3, Ldhb, Dld, Lmo7, Lpl, Ltbp4, Ly6a, Ly6c1, Map1lc3a, Mapkapk2, Mb, Mdh2, Mgp, Mgst3, Mpc2, Mt1, Myadm, Mybpc3,
Myh6, Myl2, Myl3, Myl4, Myl7, Myom1, Myom2, Myzap, Ndrg2, Ndufa11, Ndufa3, Ndufa5, Ndufa7, Ndufa9, Ndufab1, Ndufb10, Ndufb11, Ndufb2, Ndufb5, Ndufb7, Ndufb8, Ndufb9, Ndufc1, Ndufs1, Ndufs2,
Ndufs3, Ndufs5, Ndufs6, Ndufv1, Nek7, Nnt, Nppb, Nrap, Nudt4, Ogdh, Oxct1, Pabpc4, Pam, Pcyox1, Pde4dip, Pdha1, Pdhb, Pdk4, Pfkm, Pgam2, Pgk1, Pgm2, Phyh, Pkig, Pkm,
Pnpla2, Polr2m, Ppif, Prkar1a, Prnp, Ptgds, Ptms, Ptov1, Ptp4a1, Ptp4a3, Pxmp2, Pygb, Pygm, Rab12, Rabac1, Rac1, Rbm38, Rbpms, Reep5, Retreg1, Rhob, Ryr2, S100a1, S100a6, Scgb1a1,
Sdhb, Sdhc, Sdhd, Selenbp1, Serping1, Serpinh1, Sgca, Sgcg, Sh3bgr, Slc12a7, Slc25a11, Slc25a20, Slc25a39, Slc25a4, Slc2a4, Slc4a3, Slc8a1, Smdt1, Smpd1, Smyd1, Snx3, Sparc, Sprr1b, Sptbn1, Sqstm1,
Sspn, Sucla2, Suclg1, Svil, Tango2, Timp3, Tle5, Tmem119, Tmem205, Tnnc1, Tnni3, Tnnt2, Tpi1, Trp53inp2, Txn2, Ube2b, Uqcr10, Uqcr11, Uqcrb, Uqcrc1, Uqcrc2, Uqcrh, Uqcrq, Vegfb, Wbp1,
Wfs1, Xirp1, Ybx1, Ywhag

Down-regulated or lower (321):
A630038E17Rik, Abracl, Acly, Acta1, Actg1, Actr2, Actr3, Alyref, Anapc5, Anp32b, Anp32e, Anxa2, Anxa5, Ap3s1, Apbb1ip, Arglu1, Arhgap45, Arhgdib, Arl6ip1, Arpc2, Arpc3, Atl2, Atox1, Atp1b3, Atp5f1c,
Atp5mj, B2m, Banf1, BC094435, Btf3, Btg1, Ca3, Calm1, Calm2, Capza1, Cbfb, Ccl21a, Ccl25, Ccnb2, Ccnd3, Ccng2, Cct4, Cd164, Cd2, Cd24a, Cd28, Cd3d, Cd3e, Cd3g, Cd52,
Cd53, Cd74, Cd8a, Cd8b1, Cdc20, Cdca7, Cdk1, Cdkn2d, Cfd, Cfl1, Chd4, Cks1b, Cks2, Clic1, Cltc, Cmtm7, Cog6, Coro1a, Cox6a1, Csrp1, Cstb, Ctse, Ctsl, Ctss, Cyba,
Cytip, Dck, Ddx5, Dek, Dnajc8, Dntt, Dynll1, Eef1a1, Eef2, Eif3d, Eif3k, Eif3m, Eif4a3, Emg1, Eno1b, Erh, Ets1, Ets2, Ewsr1, Ezh2, Ezr, Fam107b, Fam120a, Fasn, Fkbp5,
Ftl1-ps2, Glycam1, Gm10845, Gm11353, Gm11847, Gm15772, Gm6570, Gmfg, Gnai3, Gsk3a, H2-Aa, H2-Ab1, H2-D1, H2-Eb1, H2-K1, H2-K2, H2-Q1, H2-Q7, H2-T11-ps, H2-T18, H2-T22, H2-T3, H2ac6, H2af-ps2, H2ax,
H2az1, H2az2, H3f3a, H3f3b, Hif1a, Hk1, Hmgb1, Hmgb2, Hmgn1, Hmgn2-ps1, Hnrnpa2b1, Hnrnpd, Hnrnph1, Hnrnpm, Hsp90aa1, Ifi27, Igkc, Igkv4-58, Igkv6-23, Impdh2, Itk, Jchain, Jpt1, Jtb, Jund,
Kif22, Laptm5, Lbr, Lck, Lcp2, Lef1, Lgals1, LOC100504882, LOC381765, LOC674800, Lsm4, Lta4h, Ltb, Ly6e, Ly75, Lyz2, Mad2l1, Marchf7, Marcks, Matr3, Mbnl1, Mef2d, Mki67, Mob1a, Morf4l1,
Myb, Myh9, Myl12b, Nherf1, Nop10, Npc2, Npm1, Nsa2, Nucleolin, Oga, Pabpc1, Pcbp1, Pcbp2, Pcna, Pdcd4, Pim1, Plac8, Pomp, Ppia, Ppp1r14b, Ppp2r5a, Ppp4c, Prkcb, Psat1, Psma2,
Psma3, Psma6, Psmb10, Psmb3, Psmb8, Psmb9, Ptbp3, Ptma, Ptprcap, Pum2, Rac2, Rack1, Rad21, Rag1, Ramp1, Ran, Rassf5, Rbbp7, Rbm3, Rbm39, Rhoh, Rmnd5a, Rnaset2a, Rnf145, Rpl10,
Rpl10a, Rpl13, Rpl13a, Rpl18, Rpl19, Rpl21, Rpl22l1, Rpl23a, Rpl27a, Rpl27a-ps4, Rpl28, Rpl3, Rpl34, Rpl36, Rpl37, Rpl41, Rpl5, Rpl6, Rpl7, Rpl7a, Rpl8, Rplp0, Rplp1, Rps10, Rps15a,
Rps16-ps2, Rps17, Rps18-ps6, Rps19, Rps2, Rps23, Rps24, Rps26, Rps27a, Rps27rt, Rps28, Rps3, Rps3a1, Rps4x, Rps5, Rps6, Rps7, Rpsa-ps10, Rsrp1, Satb1, Scd2, Selenoh, Selplg, Sem1, Serp1,
Sf3b6, Shisa5, Skp1, Smc4, Snrpd2, Snrpe, Snrpg, Spata13, Srsf11, Srsf2, Srsf5, Srsf6, Ssbp2, Stmn1, Tcf12, Tcf7, Tcrb-J, Thrsp, Thy1, Tkt, Tmed7, Tmod3, Tmsb10, Tmsb4x, Top1,
Tra2b, Tram1, Trav9d-3, Trim28, Trim59, Trir, Tuba1a, Tuba1b, Tuba1c, Tubb5, Txn1, U2af1, Uba2, Ubb, Uhrf1, Usp1, Vbp1, Xist, Ywhah, Ywhaz, Zap70

Study: GSE1134
